Organism: Homo sapiens
Source: Harmonizome dataset LINCS L1000 CMAP Signatures of Differentially Expressed Genes for Small Molecules
Set type: small molecule perturbation
Association: gene-small molecule associations by differential expression of gene following small molecule perturbation
Measurement: gene expression by L1000 assay

Increased expression (23):
AIM2 ANO1 ANXA5 BGN CDC25A CTSH CXCL13 CXCL14 DACH1 ERG GSN HSPB8 KANK1 MEF2C NDRG1 NFIB PAM PODXL RHOB TCN1 TIMM9 TYMS VDAC1

Decreased expression (35):
- BTG1 (BTG anti-proliferation factor 1)
- TWF1 (twinfilin actin binding protein 1)
- EPAS1 (endothelial PAS domain protein 1)
- EHF (ETS homologous factor)
- ANPEP (alanyl aminopeptidase, membrane)
- BTG2 (BTG anti-proliferation factor 2)
- PDLIM1 (PDZ and LIM domain 1)
- MARCKS (myristoylated alanine rich protein kinase C substrate)
- ADD3 (adducin 3)
- NLGN4X (neuroligin 4 X-linked)
- AQP3 (aquaporin 3 (Gill blood group))
- H1-2 (H1.2 linker histone, cluster member)
- PID1 (phosphotyrosine interaction domain containing 1)
- H2AC6 (H2A clustered histone 6)
- CSGALNACT1 (chondroitin sulfate N-acetylgalactosaminyltransferase 1)
- SERPINA3 (serpin family A member 3)
- ARNT2 (aryl hydrocarbon receptor nuclear translocator 2)
- H2BC12L (H2B clustered histone 12 like)
- PTGS1 (prostaglandin-endoperoxide synthase 1)
- CXCL2 (C-X-C motif chemokine ligand 2)
- BLNK (B cell linker)
- C6orf62 (chromosome 6 open reading frame 62)
- LITAF (lipopolysaccharide induced TNF factor)
- ABAT (4-aminobutyrate aminotransferase)
- CD44 (CD44 molecule (IN blood group))
- 1060P11.3
- JPT1 (Jupiter microtubule associated homolog 1)
- SCG2 (secretogranin II)
- ID1 (inhibitor of DNA binding 1)
- CYCS (cytochrome c, somatic)
- ANXA1 (annexin A1)
- INAVA (innate immunity activator)
- DIPK1A (divergent protein kinase domain 1A)
- RGCC (regulator of cell cycle)
- TAX1BP3 (Tax1 binding protein 3)

Gene list: BRD-A58280226_Y-27632_MCF7_24_h_10_um
